Organism: Homo sapiens
Source: Enrichr library LINCS L1000 Chem Pert
Set type: genes differentially expressed after treatment with a drug or compound
Resource: https://clue.io/

Up-regulated or higher (31):
- ANO1 (anoctamin 1)
- APPBP2 (amyloid beta precursor protein binding protein 2)
- ATG9A (autophagy related 9A)
- AURKA (aurora kinase A)
- BMAL1 (basic helix-loop-helix ARNT like 1)
- BOP1 (BOP1 ribosomal biogenesis factor)
- CCR1 (C-C motif chemokine receptor 1)
- CD40 (CD40 molecule)
- CDKN1C (cyclin dependent kinase inhibitor 1C)
- CHIC2 (cysteine rich hydrophobic domain 2)
- CHRNG (cholinergic receptor nicotinic gamma subunit)
- CREB3L1 (cAMP responsive element binding protein 3 like 1)
- DNMT1 (DNA methyltransferase 1)
- ERBB3 (erb-b2 receptor tyrosine kinase 3)
- FGF18 (fibroblast growth factor 18)
- GAPDH (glyceraldehyde-3-phosphate dehydrogenase)
- GPATCH3 (G-patch domain containing 3)
- GPX3 (glutathione peroxidase 3)
- HGF (hepatocyte growth factor)
- HROB (homologous recombination factor with OB-fold)
- IGHM (immunoglobulin heavy constant mu)
- INVS (inversin)
- KDM4C (lysine demethylase 4C)
- PSME2 (proteasome activator subunit 2)
- PTPRJ (protein tyrosine phosphatase receptor type J)
- RASGRF1 (Ras protein specific guanine nucleotide releasing factor 1)
- RPN1 (ribophorin I)
- STAT5B (signal transducer and activator of transcription 5B)
- TIMM17B (translocase of inner mitochondrial membrane 17B)
- ZSCAN16 (zinc finger and SCAN domain containing 16)
- ZZEF1 (zinc finger ZZ-type and EF-hand domain containing 1)

Down-regulated or lower (15):
- TM9SF1 (transmembrane 9 superfamily member 1)
- WASHC3 (WASH complex subunit 3)
- OPLAH (5-oxoprolinase, ATP-hydrolysing)
- KIAA0509
- ZXDC (ZXD family zinc finger C)
- HTR3A (5-hydroxytryptamine receptor 3A)
- SMNDC1 (survival motor neuron domain containing 1)
- AKR1C1 (aldo-keto reductase family 1 member C1)
- ZXDB (zinc finger X-linked duplicated B)
- PTPRK (protein tyrosine phosphatase receptor type K)
- ZWINT (ZW10 interacting kinetochore protein)
- BZW1 (basic leucine zipper and W2 domains 1)
- UBE2L6 (ubiquitin conjugating enzyme E2 L6)
- ABHD17A (abhydrolase domain containing 17A, depalmitoylase)
- MTMR1 (myotubularin related protein 1)

Gene set: CPC009 VCAP 24H-BRD-K97534490-10.0
